Retinoic acid_PANC-1
Homo sapiens, Harmonizome dataset Tahoe Therapeutics Tahoe 100M Perturbation Atlas

Retinoic acid perturbation in PANC-1 cell line (Tahoe Therapeutics)

Set type: drug perturbation
Association: gene-drug perturbation associations by differential expression of gene following drug perturbation
Measurement: gene expression by RNA-seq

Increased expression (100):
- KCNMA1 (potassium calcium-activated channel subfamily M alpha 1)
- TRIO (trio Rho guanine nucleotide exchange factor)
- THSD4 (thrombospondin type 1 domain containing 4)
- INTS6 (integrator complex subunit 6)
- MACF1 (microtubule actin crosslinking factor 1)
- PTK2 (protein tyrosine kinase 2)
- AKAP12 (A-kinase anchoring protein 12)
- HMGA2 (high mobility group AT-hook 2)
- TANC2 (tetratricopeptide repeat, ankyrin repeat and coiled-coil containing 2)
- AHNAK (AHNAK nucleoprotein)
- FNDC3B (fibronectin type III domain containing 3B)
- SLC35F3 (solute carrier family 35 member F3)
- DST (dystonin)
- EEPD1 (endonuclease/exonuclease/phosphatase family domain containing 1)
- ANKRD11 (ankyrin repeat domain 11)
- CTBP2 (C-terminal binding protein 2)
- TNS3 (tensin 3)
- NAV2 (neuron navigator 2)
- FMNL2 (formin like 2)
- AGAP1 (ArfGAP with GTPase domain, ankyrin repeat and PH domain 1)
- ZSWIM6 (zinc finger SWIM-type containing 6)
- MTHFD1L (methylenetetrahydrofolate dehydrogenase (NADP+ dependent) 1 like)
- RNF220 (ring finger protein 220)
- EHBP1 (EH domain binding protein 1)
- RAD51B (RAD51 paralog B)
- LPP (LIM domain containing preferred translocation partner in lipoma)
- SEPTIN9 (septin 9)
- NHSL1 (NHS like 1)
- HERC4 (HECT and RLD domain containing E3 ubiquitin protein ligase 4)
- AKT2 (AKT serine/threonine kinase 2)
- HIVEP3 (HIVEP zinc finger 3)
- PITPNC1 (phosphatidylinositol transfer protein cytoplasmic 1)
- SDK1 (sidekick cell adhesion molecule 1)
- UACA (uveal autoantigen with coiled-coil domains and ankyrin repeats)
- MYO1E (myosin IE)
- ZFAND3 (zinc finger AN1-type containing 3)
- EIF4G3 (eukaryotic translation initiation factor 4 gamma 3)
- EGFR (epidermal growth factor receptor)
- VCL (vinculin)
- MYO10 (myosin X)
- AKAP13 (A-kinase anchoring protein 13)
- ASAP2 (ArfGAP with SH3 domain, ankyrin repeat and PH domain 2)
- HSPG2 (heparan sulfate proteoglycan 2)
- IGF2BP2 (insulin like growth factor 2 mRNA binding protein 2)
- EXT1 (exostosin glycosyltransferase 1)
- DIAPH2 (diaphanous related formin 2)
- PDLIM5 (PDZ and LIM domain 5)
- NUP98 (nucleoporin 98 and 96 precursor)
- SUPT3H (SPT3 homolog, SAGA and STAGA complex component)
- CUX1 (cut like homeobox 1)
- TPM1 (tropomyosin 1)
- ARID1B (AT-rich interaction domain 1B)
- KCNQ5 (potassium voltage-gated channel subfamily Q member 5)
- ATXN1 (ataxin 1)
- DOCK1 (dedicator of cytokinesis 1)
- RIGI (RNA sensor RIG-I)
- IMMP2L (inner mitochondrial membrane peptidase subunit 2)
- MAML3 (mastermind like transcriptional coactivator 3)
- TCF12 (transcription factor 12)
- ITPR2 (inositol 1,4,5-trisphosphate receptor type 2)
- CMIP (c-Maf inducing protein)
- UBAP2 (ubiquitin associated protein 2)
- FNIP1 (folliculin interacting protein 1)
- ATG7 (autophagy related 7)
- GNB1 (G protein subunit beta 1)
- IGF1R (insulin like growth factor 1 receptor)
- ZDHHC14 (zDHHC palmitoyltransferase 14)
- ASAP1 (ArfGAP with SH3 domain, ankyrin repeat and PH domain 1)
- NPAS2 (neuronal PAS domain protein 2)
- TIAM2 (TIAM Rac1 associated GEF 2)
- VEGFA (vascular endothelial growth factor A)
- GALNT18 (polypeptide N-acetylgalactosaminyltransferase 18)
- ZNF407 (zinc finger protein 407)
- ZNF638 (zinc finger protein 638)
- PPP6R3 (protein phosphatase 6 regulatory subunit 3)
- CDK13 (cyclin dependent kinase 13)
- CTNNA1 (catenin alpha 1)
- PRKCA (protein kinase C alpha)
- MSN (moesin)
- MSRB3 (methionine sulfoxide reductase B3)
- RABGAP1L (RAB GTPase activating protein 1 like)
- EXOC4 (exocyst complex component 4)
- HDAC4 (histone deacetylase 4)
- ARHGAP32 (Rho GTPase activating protein 32)
- RPTOR (regulatory associated protein of MTOR complex 1)
- FGGY (FGGY carbohydrate kinase domain containing)
- PRELID2 (PRELI domain containing 2)
- DIP2B (DIP2 acetate--CoA ligase B (putative))
- ALG13 (ALG13 UDP-N-acetylglucosaminyltransferase subunit)
- STXBP5 (syntaxin binding protein 5)
- LRCH3 (leucine rich repeats and calponin homology domain containing 3)
- HDAC9 (histone deacetylase 9)
- SIK3 (SIK family kinase 3)
- PRKCE (protein kinase C epsilon)
- FMN1 (formin 1)
- CTSD (cathepsin D)
- ERBIN (erbb2 interacting protein)
- LARS1 (leucyl-tRNA synthetase 1)
- PICALM (phosphatidylinositol binding clathrin assembly protein)
- DENND1A (DENN domain containing 1A)

Decreased expression (100):
- RPS16 (ribosomal protein S16)
- GAPDH (glyceraldehyde-3-phosphate dehydrogenase)
- VIM (vimentin)
- CD44 (CD44 molecule (IN blood group))
- TXNRD1 (thioredoxin reductase 1)
- ERRFI1 (ERBB receptor feedback inhibitor 1)
- ACTN4 (actinin alpha 4)
- ANXA2 (annexin A2)
- PABPC1 (poly(A) binding protein cytoplasmic 1)
- HSP90B1 (heat shock protein 90 beta family member 1)
- FBL (fibrillarin rRNA 2'-O-methyltransferase)
- ITGB1 (integrin subunit beta 1)
- RTN4 (reticulon 4)
- SEMA4B (semaphorin 4B)
- TMEM41B (transmembrane protein 41B)
- GCNT2 (glucosaminyl (N-acetyl) transferase 2 (I blood group))
- SCD (stearoyl-CoA desaturase)
- LOC112694756 (uncharaterized LOC112694756)
- YBX1 (Y-box binding protein 1)
- EIF1 (eukaryotic translation initiation factor 1)
- HSP90AB1 (heat shock protein 90 alpha family class B member 1)
- ARL6IP1 (ARL6 interacting reticulophagy regulator 1)
- MORF4L2 (mortality factor 4 like 2)
- RPLP0 (ribosomal protein lateral stalk subunit P0)
- RPLP1 (ribosomal protein lateral stalk subunit P1)
- FOSL1 (FOS like 1, AP-1 transcription factor subunit)
- ENO1 (enolase 1)
- IPO7 (importin 7)
- MT2A (metallothionein 2A)
- ACTG1 (actin gamma 1)
- SUPT5H (SPT5 homolog, DSIF elongation factor subunit)
- PSMC4 (proteasome 26S subunit, ATPase 4)
- WWTR1 (WW domain containing transcription regulator 1)
- TMEM123 (transmembrane protein 123)
- NAP1L1 (nucleosome assembly protein 1 like 1)
- ZNF292 (zinc finger protein 292)
- HSPA5 (heat shock protein family A (Hsp70) member 5)
- TOP2A (DNA topoisomerase II alpha)
- HSPD1 (heat shock protein family D (Hsp60) member 1)
- B2M (beta-2-microglobulin)
- KPNB1 (karyopherin subunit beta 1)
- ANLN (anillin, actin binding protein)
- AP2B1 (adaptor related protein complex 2 subunit beta 1)
- TAF1D (TATA-box binding protein associated factor, RNA polymerase I subunit D)
- S100A10 (S100 calcium binding protein A10)
- PGK1 (phosphoglycerate kinase 1)
- BIRC2 (baculoviral IAP repeat containing 2)
- NCEH1 (neutral cholesterol ester hydrolase 1)
- S100A6 (S100 calcium binding protein A6)
- WDR45B (WD repeat domain 45B)
- PDIA3 (protein disulfide isomerase family A member 3)
- ARHGAP29 (Rho GTPase activating protein 29)
- HNRNPA2B1 (heterogeneous nuclear ribonucleoprotein A2/B1)
- CENPF (centromere protein F)
- MKI67 (marker of proliferation Ki-67)
- SFTPA2 (surfactant protein A2)
- CANX (calnexin)
- EEF2 (eukaryotic translation elongation factor 2)
- NAMPT (nicotinamide phosphoribosyltransferase)
- NFE2L2 (NFE2 like bZIP transcription factor 2)
- SPAG9 (sperm associated antigen 9)
- RPL12 (ribosomal protein L12)
- FHL2 (four and a half LIM domains 2)
- RPL4 (ribosomal protein L4)
- RAD21 (RAD21 cohesin complex component)
- DSTN (destrin, actin depolymerizing factor)
- KLF6 (KLF transcription factor 6)
- KTN1 (kinectin 1)
- MATR3 (matrin 3)
- CALU (calumenin)
- ADGRG6 (adhesion G protein-coupled receptor G6)
- LDHA (lactate dehydrogenase A)
- GARS1 (glycyl-tRNA synthetase 1)
- TBC1D8 (TBC1 domain family member 8)
- RPL11 (ribosomal protein L11)
- UBC (ubiquitin C)
- SLC38A2 (solute carrier family 38 member 2)
- GOLGA4 (golgin A4)
- ARHGEF12 (Rho guanine nucleotide exchange factor 12)
- RPL27A (ribosomal protein L27a)
- RPL28 (ribosomal protein L28)
- POLR2A (RNA polymerase II subunit A)
- NPM1 (nucleophosmin 1)
- MED29 (mediator complex subunit 29)
- FTH1 (ferritin heavy chain 1)
- APP (amyloid beta precursor protein)
- CALR (calreticulin)
- RPS5 (ribosomal protein S5)
- SMC4 (structural maintenance of chromosomes 4)
- SPATS2L (spermatogenesis associated serine rich 2 like)
- RPS8 (ribosomal protein S8)
- DGKD (diacylglycerol kinase delta)
- IMMT (inner membrane mitochondrial protein)
- SEC63 (SEC63 protein translocation regulator)
- YWHAQ (tyrosine 3-monooxygenase/tryptophan 5-monooxygenase activation protein theta)
- TPX2 (TPX2 microtubule nucleation factor)
- MYH9 (myosin heavy chain 9)
- VDAC1 (voltage dependent anion channel 1)
- CAV1 (caveolin 1)
- RACK1 (receptor for activated C kinase 1)
